Organism: Homo sapiens
Source: Harmonizome dataset Tahoe Therapeutics Tahoe 100M Perturbation Atlas
Set type: drug perturbation
Association: gene-drug perturbation associations by differential expression of gene following drug perturbation
Measurement: gene expression by RNA-seq

Increased expression (100):
MT2A HSP90AA1 SERPINE2 EGFR VIM AGAP1 TXNRD1 MACF1 TMSB10 FTL NALF1 PRRC2C GPC6 DLG1 FMNL2 YWHAZ ZBTB20 MYOF PTMA AKAP12 B2M BIRC6 RPLP1 HNRNPA2B1 IMMP2L
FN1 LUC7L3 FLNB SERPINA1 IGF2BP2 GBE1 SPTBN1 GOLGA4 RPL11 P4HB FBF1 MEF2A HERC4 HSPA5 HILPDA SMAD3 POTEF RAB7A GAPDH PARP14 SERPINE1 PTK2 RPS16 AKAP9 PHF21A
KANSL1 GOLGB1 PCBP2 OSBPL8 HSPD1 LRRFIP1 NF1 FBXO11 RPS12 HNRNPU ANKRD17 UACA NFAT5 NIPBL LOXL2 PABPC1 NAV2 KLF6 SNX9 SETD5 COL6A3 ERO1A KMT2C PDE10A DIAPH1
RAB10 UBR5 ENO1 ERBIN KMT2E RBPJ TSC22D2 MMAB P4HA1 PGK1 RABGEF1 MBNL1 MAP2K1 PDPK1 F3 SBF2 EEF2 RIOK3 GRB10 RBM39 ASPH ANKHD1 EFNA5 RNF213 WSB1

Decreased expression (94):
PDE4D MYO1E LAMB3 HSP90B1 MAST4 ELL2 KYNU ATP2C2 MDM2 ERRFI1 PLAUR NKD1 MCTP1 ROBO2 PLOD2 SPAG9 NAMPT NDRG1 CXCL8 ZFAND3 RUNX1 ERC2 KIF5B EXT1 MGAT5
DSCAM ATP2B1 PTPN12 ZNF292 MYCBP2 GNAQ AGO3 MAP4 COPB1 AKAP13 USP33 RNF145 CANX RLF PEAK1 RPS6 FNDC3B SMYD3 ASCC3 OGA BACE2 ITGA2 HELZ IGFBP3 PPP6R3
LMO7 ATXN1 HNRNPC LDHA CSNK1A1 PPP2R2A RPL8 INSIG1 SRPK2 DST ITGB1 UGCG HSP90AB1 MAP4K4 ZNF638 IGF2 NAP1L1 RBM25 TPT1 NCOR1 ANXA2 STAU1 JMJD1C SLC25A37 RTN4
CNOT2 SIPA1L1 RERE EIF1 TRIO PARD3 ZEB1 CD44 STC1 RAB1A IER3 INHBA SEPTIN7 PKM BRWD1 RPS19 SMURF1 LMAN1 DDIT4

Gene set: Benproperine (phosphate)_NCI-H2122
Benproperine (phosphate) perturbation in NCI-H2122 cell line (Tahoe Therapeutics)
